Top Endothelial Cell-Expressed Genes In Humans And Mice PMID29892006
Homo sapiens, Enrichr library HDSigDB Human 2021

Study: PMID:29892006
Set type: gene signatures collected for Huntington's disease research
Resource: https://www.hdinhd.org/

Genes (1028):
ABCA1, ABCB1, ABCC4, ABCG2, ABHD2, ABLIM1, ACLY, ACTB, ACTG1, ACTN4, ACTR2, ACTR3, ACVRL1, ADAM10, ADAMTS1, ADD1, ADD3, ADIPOR1, ADIPOR2, ADM, AFAP1L1, AFF4, AGFG1, AHCYL1, AHNAK,
AKAP12, AKAP13, AKAP9, AKR1A1, ALAS1, ALDOA, AMOTL1, ANAPC5, ANGPT2, ANK2, ANKRD12, ANKRD17, ANO6, ANXA1, ANXA2, ANXA2P2, ANXA3, ANXA5, ANXA7, AP2M1, APBB2, APCDD1, APLP2, APOD, APOLD1,
APP, ARF1, ARF4, ARF6, ARGLU1, ARHGAP29, ARHGAP31, ARHGAP5, ARHGEF12, ARHGEF2, ARL4A, ARL6IP1, ARL6IP5, ARPC2, ARPP19, ASH1L, ATF3, ATF4, ATOX1, ATP1A1, ATP1A2, ATP1B3, ATP2A2, ATP5F1A, ATP5F1B,
ATP5F1C, ATP5PB, ATP5PD, ATP5PF, ATP6V0E1, ATP6V1A, ATP6V1G1, ATRX, ATXN7L3B, B2M, B4GALT1, BACH1, BAZ2B, BCAP31, BCLAF1, BGN, BHLHE40, BIRC6, BIRC8, BMPR2, BNIP2, BNIP3L, BPTF, BRD2, BRK1,
BSG, BTF3, BTG1, BTG2, BZW1, CA2, CA4, CALCRL, CALD1, CALM1, CALM2, CALR, CALU, CANX, CAP1, CAPN2, CAPNS1, CAPZA2, CAST, CAV1, CAV2, CAVIN1, CAVIN2, CBX5, CCAR1,
CCDC141, CCDC88A, CCN1, CCND2, CCNI, CCNL1, CCNT2, CCNY, CCSER2, CCT3, CCT5, CCT7, CCT8, CD164, CD2AP, CD34, CD59, CD81, CD93, CDC42, CDC42BPA, CDC50A, CDH5, CDK11A, CDK11B,
CDKN1A, CFH, CFLAR, CGNL1, CHD6, CHMP3, CHMP5, CLDN5, CLIC1, CLIC4, CLIC5, CLIP1, CLK1, CLTC, CLU, CNBP, CNN3, CNOT6L, COBLL1, COL4A1, COL4A2, COPB1, COPB2, COPE, COX4I1,
COX6A1, COX6B1, COX6C, COX7A2, COX7A2P2, COX7B, COXFA4, CPD, CPE, CPNE3, CPT1A, CR1, CR1L, CREBBP, CRIM1, CRIP2, CRK, CSDE1, CSNK1A1, CSRNP1, CSRP2, CST3, CTDSP2, CTNNA1, CTNNB1,
CTSB, CTSH, CTSL, CTSV, CTTNBP2NL, CXCL1, CXCL12, CXCL2, CXCL3, CYFIP1, CYYR1, DAB2, DAD1, DAG1, DAZAP2, DDX17, DDX3X, DDX3Y, DDX5, DDX6, DENND5A, DHX15, DHX9, DLC1, DMD,
DNAJA1, DNAJB1, DNAJC10, DNAJC3, DNM1L, DNM3, DOCK1, DOCK9, DPYSL2, DRAM2, DSTN, DUSP1, DUSP6, DYNC1H1, DYNC1I2, DYNLL1, DYNLT3, EBF1, ECE1, ECI2, EDN1, EEF1A1, EEF1A1P5, EEF1B2, EEF2,
EFNA1, EFR3B, EGFL7, EGR1, EIF1, EIF3A, EIF3E, EIF3H, EIF3I, EIF3K, EIF3M, EIF4A2, EIF4A3, EIF4B, EIF4G2, EIF4G3, EIF5, ELF1, ELOB, ELOVL7, EMCN, EMP2, ENC1, ENG, ENO1,
ENPP2, ENSA, EOGT, EPAS1, EPHA4, EPS15, ERG, ESAM, ESD, ESYT2, ETS1, ETS2, EWSR1, FAU, FCGRT, FCHO2, FERMT2, FKBP1A, FKBP1C, FLI1, FLNB, FLT1, FMNL3, FN1, FNBP1L,
FNDC3B, FOS, FOSB, FOXP1, FRY, FSTL1, FTH1, FUS, FZD6, G3BP2, GABARAP, GAPDH, GARRE1, GAS5, GATM, GDI2, GHITM, GIMAP6, GJA1, GLG1, GLS, GLUL, GNAI2, GNAI3, GNAQ,
GNB1, GNB4, GNG11, GOLGB1, GOLIM4, GPBP1, GPCPD1, GPD2, GPM6A, GPM6B, GPX1, GSK3B, GTF3C2, H2AZ1, H3-3A, H3-5, HADHA, HBB, HBD, HBEGF, HBP1, HDLBP, HECTD1, HEG1, HERPUD1,
HIF1A, HIGD1A, HIGD1B, HINT1, HIP1, HIPK1, HIPK3, HMCN1, HMGB1, HMGCS1, HMGCS2, HNRNPA1, HNRNPA1L2, HNRNPA1L3, HNRNPA2B1, HNRNPA3, HNRNPC, HNRNPCL1, HNRNPCL2, HNRNPCL4, HNRNPDL, HNRNPH1, HNRNPK, HNRNPU, HOOK3,
HP1BP3, HPRT1, HSBP1, HSP90AA1, HSP90AA4P, HSP90AB1, HSP90AB3P, HSP90B1, HSP90B2P, HSPA5, HSPA8, HSPA9, HUWE1, ICAM1, ICAM2, ID2, IFI27, IFI27L1, IFI27L2, IFI44, IFITM1, IFITM3, IFNAR1, IFRD1, IGF1R,
IGFBP7, IL6ST, INSR, IQGAP1, ITGA1, ITGA6, ITGB1, ITIH5, ITM2A, ITM2B, ITPR1, ITSN2, IVNS1ABP, JAK1, JAM2, JCAD, JMJD1C, JUN, JUND, KANK3, KCNQ1OT1, KDM3A, KDR, KIF1B, KIF5B,
KLF10, KLF2, KLF3, KLF4, KLF6, KLF7, KLF9, KLHL5, KMT2A, KMT2C, KMT2E, KTN1, LAMA4, LAMC1, LAMP1, LAMP2, LAPTM4A, LBR, LDHA, LDHB, LEF1, LEPROT, LGALS9, LGALS9B, LGALS9C,
LIMA1, LIMCH1, LIMS1, LIPA, LMBRD1, LMO2, LPAR6, LPP, LRP8, LTBP4, LUC7L3, LUZP1, LY6E, M6PR, MACF1, MALAT1, MAOA, MAP1B, MAP1LC3B, MAP1LC3B2, MAP4, MAP4K4, MAPK1, MAPK6, MAPRE1,
MAPRE2, MARCHF6, MARCHF7, MARCKS, MATR3, MBNL1, MBNL2, MBP, MCL1, MDH1, MECOM, MED13, MED13L, MEF2A, MEF2C, MFSD2A, MGA, MGLL, MIER1, MINDY1, MKLN1, MORF4L1, MORF4L2, MPRIP, MPZL1,
MRFAP1, MRFAP1L1, MRTFB, MSN, MT-CO1, MT-CYB, MT-ND1, MT-ND2, MT-ND4, MT-ND5, MT-ND6, MTPN, MTSS1, MTUS1, MYCBP2, MYH9, MYL12A, MYL12B, MYL6, MYO10, MYO1B, MYO6, MYO9A, N4BP2L2, NAMPT,
NAP1L1, NBEAL1, NCKAP1, NCOR1, NDRG1, NDUFA5, NDUFB11, NDUFB9, NEAT1, NEBL, NEDD4, NEDD8, NEK7, NET1, NFAT5, NFE2L1, NFE2L2, NFIA, NFIB, NFKBIA, NFKBIZ, NID1, NIPBL, NISCH, NKTR,
NONO, NOSTRIN, NPC2, NPM1, NPTN, NR3C1, NR4A1, NR4A2, NREP, NRIP1, NRP1, NRXN1, NSD1, NSD3, NUCKS1, NUCLEOLIN, NXF1, OCLN, OGA, OGT, OSBPL9, OSMR, OSTC, P4HB, PABPC1,
PABPC3, PAFAH1B1, PAICS, PAIP2, PAK2, PALMD, PAN3, PAPOLA, PARK7, PCBP2, PCF11, PDCD10, PDCD4, PDE4B, PDE8B, PDIA3, PDIA6, PDLIM5, PEA15, PECAM1, PFDN5, PHIP, PICALM, PIK3C2A, PITPNA,
PITPNB, PJA2, PKM, PKP4, PLAT, PLCB4, PLEKHG1, PLK2, PLP1, PLS3, PLTP, PLXNA2, PMAIP1, PMP22, PNISR, PNRC1, PNRC2, PODXL, POLK, POMP, PON2, PPFIBP1, PPIA, PPP1CB, PPP1R12A,
PPP1R15A, PPP1R15B, PPP2CA, PPP2CB, PPP2R5C, PPP6R3, PRDX1, PREX2, PRKACB, PRKAR1A, PRKD3, PRNP, PROM1, PRRC2C, PSAP, PSMA2, PSMA6, PSMA7, PSMB1, PSMB4, PSMC3, PSMC6, PSME1, PTBP3, PTEN,
PTK2, PTMA, PTN, PTP4A2, PTPN12, PTPRB, PTPRG, PTPRM, PTTG1IP, PUM2, QKI, R3HDM1, RAB11A, RAB14, RAB18, RAB2A, RAB6A, RAB6C, RAB6D, RAB7A, RAC1, RACK1, RAD21, RALGAPA1, RAMP2,
RAN, RANBP2, RAP1B, RAP1BL, RAPGEF2, RASA1, RASGRP3, RB1CC1, RBBP4, RBBP6, RBM25, RBM3, RBM39, RBM5, RBMS1, RBMS3, RDX, REEP3, RGCC, RGS12, RGS4, RGS5, RHOA, RHOB, RHOJ,
RNF103-CHMP3, RNF19A, RNF213, RNR2, RO60, ROBO4, ROCK1, ROCK2, RPL10A, RPL11, RPL12, RPL13, RPL13A, RPL14, RPL15, RPL18A, RPL19, RPL21, RPL22, RPL23, RPL27, RPL27A, RPL3, RPL30, RPL31,
RPL32, RPL34, RPL35A, RPL37, RPL37A, RPL37AP8, RPL38, RPL4, RPL5, RPL6, RPL7, RPL7A, RPL8, RPL9, RPLP0, RPLP0P6, RPLP1, RPLP2, RPN1, RPS11, RPS12, RPS13, RPS14, RPS16, RPS17,
RPS18, RPS19, RPS20, RPS23, RPS24, RPS25, RPS27, RPS27A, RPS3, RPS3A, RPS4X, RPS5, RPS6, RPS7, RPS8, RPS9, RPSA, RPSA2, RSRC2, RSU1, RTN3, RTN4, S1PR1, SAP18, SAR1A,
SARAF, SASH1, SAT1, SBDS, SBNO1, SCD, SCP2, SDCBP, SDF4, SEC14L1, SEC31A, SEC61A1, SEC62, SELENOF, SELENOK, SELENOP, SELENOT, SELENOW, SEM1, SEMA6A, SENP6, SEPTIN11, SEPTIN2, SEPTIN4, SEPTIN7,
SERBP1, SERF2, SERINC1, SERINC3, SERINC5, SERPINB6, SERPINE2, SETD5, SF3B1, SFPQ, SFR1, SGK1, SGMS1, SH3BGRL, SH3BGRL3, SH3GLB1, SIPA1L2, SKIL, SKP1, SLC12A2, SLC16A1, SLC16A2, SLC16A4, SLC1A2, SLC1A3,
SLC22A8, SLC25A3, SLC25A4, SLC25A5, SLC2A1, SLC30A1, SLC31A1, SLC38A2, SLC38A3, SLC38A5, SLC39A10, SLC39A8, SLC3A2, SLC40A1, SLC44A1, SLC6A6, SLC7A1, SLC7A5, SLCO1A2, SLCO1C1, SLCO2B1, SLK, SMARCA2, SNAP25, SNRK,
SNX3, SOD1, SON, SORBS2, SOS1, SP1, SP100, SPAG9, SPARC, SPARCL1, SPOCK2, SPTAN1, SPTBN1, SQSTM1, SREK1, SRGN, SRI, SRP14, SRRM1, SRSF11, SRSF2, SRSF3, SRSF5, SRSF6, SRSF7,
SSB, SSR1, SSR2, SSR3, ST13, ST13P4, ST13P5, ST3GAL6, ST8SIA4, STAG2, STARD13, STOM, STRN3, STT3B, STX12, SUB1, SUGT1, SWAP70, SYNE1, SYNE2, SYT1, TACC1, TAGLN2, TALDO1, TAOK1,
TAX1BP1, TBC1D4, TCF12, TCF25, TCF4, TCN2, TCP1, TDRP, TEK, TFRC, TGFBR2, TGOLN2, THOC2, TIMP3, TIPARP, TJP1, TM4SF1, TM9SF2, TM9SF3, TMBIM6, TMED10, TMED5, TMED7, TMED7-TICAM2, TMEM123,
TMEM204, TMEM245, TMEM50A, TMEM59, TMOD3, TMSB10, TMSB4X, TMX4, TNFAIP1, TNFAIP3, TNFRSF19, TNPO1, TNS1, TOB1, TOP2B, TOR1AIP2, TPI1, TPM1, TPM3, TPM4, TPP1, TPR, TPT1, TPT1P8, TRAM1,
TRIP12, TSC22D1, TSC22D3, TSPAN13, TSPAN14, TSPAN5, TSPAN6, TSPAN7, TTC3, TTYH2, TUBA1A, TUBA1B, TUBB, TUG1, TXN, TXNIP, U2SURP, UACA, UBA1, UBA2, UBAP2L, UBC, UBE2D3, UBE2H, UBL3,
UBR1, UBR5, UBXN4, UQCRC2, UQCRH, UQCRHL, USP34, USP53, UTRN, VAMP3, VAPA, VCL, VDAC2, VDAC3, VIM, VMP1, VPS29, VPS35, VTN, VWF, WAC, WASF2, WDR1, WDR26, WFDC1,
WLS, WNK1, WSB1, WWTR1, XIAP, XIST, XPR1, XRN1, XRN2, YBX1, YES1, YME1L1, YWHAB, YWHAE, YWHAG, YWHAH, YWHAQ, YWHAZ, ZBTB38, ZC3H13, ZC3HAV1, ZDHHC20, ZEB1, ZFAND5, ZFHX3,
ZFP36, ZKSCAN1, ZMYND11
